Organism: Rattus norvegicus
Source: Enrichr library DrugMatrix
Set type: genes differentially expressed in rat or human cells and tissues after a compound
Resource: https://ntp.niehs.nih.gov/drugmatrix/

Up-regulated or higher (284):
A2m, Aadat, Abcb11, Abcc2, Abhd17c, Abhd2, Acly, Acox2, Acsl1, Acsl4, Acsm2, Acta2, Agt, Agxt2, Ak4, Akr1d1, Akr7a3, Alas1, Aldh6a1, Ang, Anp32a, Aox1, Ap1ar, Ap2m1, Apcs,
Apoa5, Araf, Arf4, Arf5, Arfip1, Arg1, Arl8b, Asgr1, Asgr2, Tat, Atf3, Atp1b1, Atp5mc2, Atp6ap2, Bag3, Bcar3, Bri3, Btg2, C1qb, C1qbp, C1qc, C2, C3, C4bpa, C4bpb,
Ca3, Calm2, Canx, Cavin3, Ccl6, Cd302, Cd63, Cd74, Cdc50a, Cdip1, Cdo1, Cdv3l1, Cebpa, CES5, Cfi, Chac1, Chka, Cib2, Cldn3, Clic5, Cltc, Clu, Col4a1, Comt, Cp,
Cpq, Crem, Csad, Ctsc, Ctsh, Ctsl, Cul3, Cxcl1, Cycs, Cyp1a2, Cyp2c6, Cyp51, Cyp7a1, Dazap1, Degs1, Dgat2, Dhrs1, Dhtkd1, Dio1, Dnaja2, Dsp, Dstn, Ebp, Ece1, Echs1,
Ednra, Eif2s1, Emc3, Enc1, Enpp2, Ephx1, Ergic1, Etf1, Ets2, F5, Fads1, Fads2, Fasn, Fetub, Fgb, Fmo5, Foxa3, Fth1, G3bp2, Gadd45a, Gbe1, Gch1, Gck, Gclc, Gdf15,
Gdi2, Gk, Glyatl2, Gsta2, H1f0, Haao, Herpud1, Hhex, Hmga2, Hmgcr, Hmgcs1, Hmgn1, Hmox1, Hp, Hsd17b2, Hspa8, Hspb8, Htra1, Idi1, Ifrd1, Il6r, Itgb1, Itih3, Itih4, Ivns1abp,
Jade1, Junb, Klf6, Klf9, Klkb1, Kmt2b, Kti12, Lamp2, Lcn2, Lurap1l, Lypla1, Lyplal1, Mapk6, Mat1a, Me1, Mfsd2a, Minpp1, Mrpl43, Msmo1, Mtarc2, Mtch2, Mtpn, Myadm, Myh9, Ndel1,
Ndufb11, Nedd4, Nherf1, Nifk, Ninj1, Nipsnap3a, Nop9, Npc2, Npm1, Nr0b2, Nr1d2, Nr1h4, Nsdhl, Nudt4, Nupr1, Orm1, Pabir1, Pck1, Pcolce, Pdk2, Pdk4, Pdlim1, Pecr, Pemt, Perp,
Pigr, Pnpla2, Polg2, Pon1, Popdc2, Ppm1a, Prdx1, Prodh2, Pxmp4, Rab11a, Rad23b, Rapgef5, Rcl1, Rdh11, Rdh16, Retreg1, RGD1309362, RGD1561181, RGD1565157, Rhoa, Rnase4, Rpl10a, Rpl29, Rpl39, Rpl6,
Rps15, Rps3a, Rps8, Rraga, RT1-Da, Sc5d, Scarb1, Sdc2, Sds, Sec22b, Selenoi, Sephs2, Serpina3c, Serpina3n, Serping1, Sgta, Slc10a1, Slc19a2, Slc25a25, Slc27a2, Slc2a2, Slc37a4, Slc38a2, Slc38a3, Slco1a1,
Slpi, Smpd1, Snw1, Snx5, Sparc, Sqor, Srsf11, Srxn1, Stat3, Stmp1, Sumo3, Tacr1, Tcp1, Tmed10, Tmed9, Tmem176a, Tpm4, Tpt1, Tsku, Tspan12, Ube2b, Ube2f, Ube2g2, Ugp2, UGT1A6,
Unc5a, Upb1, Vmp1, Vps29, Vtn, Ywhag, Zeb1, Zfp354a, Zfp36

Down-regulated or lower (316):
Abat Abcc6 Acaa1b Acaa2 Acadm Acadvl Acat1 Acy1 Adh1c Adi1 Adipor2 Adora3 Adtrp Agpat2 Ahcy Aifm1 Akr1a1 Alb Aldh3a2 Ankrd13c Apoa1 Apoe Arap1 Arhgef19 As3mt
Atp5f1a Atp5f1d Atp5mc1 Atp5mc3 Atp5mf Atp5pb Atp5po Azgp1 Baat Banf1 Bcap31 Bckdhb Bkgd Bmal1 Bola1 Btbd1 Btf3 C13h1orf115 C18h18orf32 C1h19orf12 Calm3 Carhsp1 Cbs Ccnl1 Cdc42
Cela1 Ces1e Chkb Churc1 Ciapin1 Cisd3 Cmbl Copa Cope Cops6 Cops9 Copz1 Cox5a Cox7b Cpb2 Cpd Cpn1 Creg1 Creld2 Crot Csrp1 Cth Cxxc5 Cyb5a Cyp2c11
Cyp2c22 Cyp2e1 Cyp3a18 Cyp3a23-3a1 Dab2ip Dcakd Dcxr Ddc Depp1 Dlc1 Dmgdh Dnpep Dpagt1 Dpys Dus1l Echdc2 Eef2 Egfr Ehhadh Ephx2 Esd Etfb Ethe1 Faap24 Fabp1
Fabp7 Fahd2a Fbp1 Fbxo9 Ftcd Furin G0s2 G6pc1 Gamt Gars1 Gc Gfm1 Glod5 Gnmt Gpn1 Grhpr Grpel1 Gstm1 Gsta3 Gstt3 Hacl1 Hadh Hadhb Hal Hao2 Hectd1
Helz2 Hikeshi Hnrnpm Hrg Hsd17b6 HSD3B Hsd3b7 Hspa5 Hspe1 Ibsp Icam1 Immt Inhbe Inmt Insig2 Isca2 Kank1 Kcna2 Kdelr2 Pnp Kynu Lage3 Lamtor4 Ldha Ldhal1
Lman1 LOC100125365 LOC120101643 Lrp1 Ltbp4 Mal2 Manf Maob Map2k5 Mavs Mbl1 Mcee Mgat4b Mgmt Mgst1 Mif Mmp2 Mpnd Mrpl15 Mrpl16 Mrpl28 Mrpl52 Mrps33 Mrps7 Mxd4
Naxd Ndufa5 Ndufb5 Ndufb8 Ndufs7 Ndufv2 Nedd8 Nfe2l2 Nit2 Nlgn2 Notch2 Nr1h3 Nrep Nt5e Nudt7 Oaf Os9 Osgin1 Otc P4hb Pacc1 Pah Papss2 Park7 Parp16
Pbld1 Pcca Pccb Pdia3 Pdia4 Pex5 Pgam1 Pgap6 Pgk1 Phb2 Phlda3 Pitpnb Pnrc1 Pon2 Ppa1 Prdx4 Prelid1 Prkd3 Prodh1 Prph Psma5 Psma6 Psmb3 Psmb7 Psmd2
Psmd4 Ptcd3 Pts Puf60 Pxmp2 R3hdm2 Rack1 Raly Ran Ranbp1 Rarres2 Rb1 Rbis Rbp1 Rdh7 Retsat Rida Rnf130 Rnls Rpl10 Rpl12 Rpl23 Rpl32 Rps11 Rps19
Rps6 Samm50 Sar1b Sccpdh Sdhb Sdhd Selenbp1 Selenof Selenop Serp1 Serpina11 Serpina3m Shmt2 Slc22a1 Slc22a7 Slc25a10 Slc39a4 Slc46a1 Slco2b1 Smad5 Smim14 Snrnp25 Snx3 Sod1 Spp2
Sptbn1 Srsf5 Ssna1 St3gal6 Stac3 Stat2 Stmn1 Sts Stt3b Suclg1 Sult1a1 Swi5 Syvn1 Tbca Tfam Tfrc Tgoln2 Thap3 Timm10 Tle5 Tln2 Tm9sf2 Tmem134 Tmem14c Tmem150a
Tmem205 Tmem223 Tmpo Tmt1a Tram1 Tubb4b Txn1 Ube2l6 Ugt2b15 Urah Use1 Uso1 Vdac3 Zfp36l1 Znrf1

Gene set: Piclamilast-17 mg/kg in CMC-Rat-Liver-5d
